# CPC006 MDST8 6H-16-hydroxytriptolide-0.08

Organism: Homo sapiens
Source: Enrichr library LINCS L1000 Chem Pert
Set type: genes differentially expressed after treatment with a drug or compound
Resource: https://clue.io/

Up-regulated or higher (58):
DKK3, ENDOU, CAPG, ITCH, CDC14A, TALDO1, EPHB2, TANC2, CEP135, CTBP2, ZFP36, GOLGA1, FPGS, ODR4, ZNF862, CRADD, ART3, GRK6, AGBL5, P4HA2, AKAP9, NTRK2, ZNF83, BNIP3, USP22,
HAX1, NPY, CD200, CCND2, ERBIN, EIF1, PPIG, APOL5, RECK, PPP2R5A, PLEKHH3, DNAJC6, ASMTL, LSM14A, BBS4, DYRK1B, MAPKAPK2, PPP1R7, F3, BTF3P11, DKFZP434A062, BHMT2, HAVCR1, MSX1, ATP5PO,
POU3F2, DTNA, COCH, ADAM19, GPR65, PTGDR, PAFAH1B3, ZNF821

Down-regulated or lower (74):
- ABHD2 (abhydrolase domain containing 2, acylglycerol lipase)
- AKTIP (AKT interacting protein)
- ALDH3B1 (aldehyde dehydrogenase 3 family member B1)
- ANKRD10 (ankyrin repeat domain 10)
- AOX1 (aldehyde oxidase 1)
- ARHGAP25 (Rho GTPase activating protein 25)
- ARL4D (ARF like GTPase 4D)
- ARMCX6 (armadillo repeat containing X-linked 6)
- ARSD (arylsulfatase D)
- ATXN7L1 (ataxin 7 like 1)
- BCR (BCR activator of RhoGEF and GTPase)
- C11orf71 (chromosome 11 open reading frame 71)
- CACNA1I (calcium voltage-gated channel subunit alpha1 I)
- CACNB1 (calcium voltage-gated channel auxiliary subunit beta 1)
- CASP1 (caspase 1)
- CD3G (CD3 gamma subunit of T-cell receptor complex)
- CD84 (CD84 molecule)
- CELF2 (CUGBP Elav-like family member 2)
- CHI3L1 (chitinase 3 like 1)
- CLINT1 (clathrin interactor 1)
- COL6A1 (collagen type VI alpha 1 chain)
- COPZ2 (coat protein complex I subunit zeta 2)
- CSRP1 (cysteine and glycine rich protein 1)
- CTRL (chymotrypsin like)
- CTTN (cortactin)
- CUL9 (cullin 9)
- DDR2 (discoidin domain receptor tyrosine kinase 2)
- DGCR11 (DiGeorge syndrome critical region gene 11)
- DHX29 (DExH-box helicase 29)
- DNAH6 (dynein axonemal heavy chain 6)
- DUT (deoxyuridine triphosphatase)
- EHD2 (EH domain containing 2)
- EIF1AX (eukaryotic translation initiation factor 1A X-linked)
- EIF4E2 (eukaryotic translation initiation factor 4E family member 2)
- ELAVL1 (ELAV like RNA binding protein 1)
- EML3 (EMAP like 3)
- FAM13A (family with sequence similarity 13 member A)
- FGFR1 (fibroblast growth factor receptor 1)
- FNBP1 (formin binding protein 1)
- G6PC2 (glucose-6-phosphatase catalytic subunit 2)
- GLP2R (glucagon like peptide 2 receptor)
- GPAA1 (glycosylphosphatidylinositol anchor attachment 1)
- GPD2 (glycerol-3-phosphate dehydrogenase 2)
- GUCA1A (guanylate cyclase activator 1A)
- GYS1 (glycogen synthase 1)
- H4C4 (H4 clustered histone 4)
- HLA-DRA (major histocompatibility complex, class II, DR alpha)
- HNF4G (hepatocyte nuclear factor 4 gamma)
- HNRNPH3 (heterogeneous nuclear ribonucleoprotein H3)
- HOMER2 (homer scaffold protein 2)
- HOXD11 (homeobox D11)
- IFNA2 (interferon alpha 2)
- IGF1R (insulin like growth factor 1 receptor)
- JPT2 (Jupiter microtubule associated homolog 2)
- KCNA6 (potassium voltage-gated channel subfamily A member 6)
- MAPKBP1 (mitogen-activated protein kinase binding protein 1)
- MBOAT7 (membrane bound acylglycerophosphatidylinositol O-acyltransferase MBOAT7)
- METTL16 (methyltransferase 16, RNA N6-adenosine)
- NOTCH1 (notch receptor 1)
- OR10J1 (olfactory receptor family 10 subfamily J member 1)
- OR7C1 (olfactory receptor family 7 subfamily C member 1)
- PFKL (phosphofructokinase, liver type)
- PLSCR1 (phospholipid scramblase 1)
- RAB3GAP1 (RAB3 GTPase activating protein catalytic subunit 1)
- RFC2 (replication factor C subunit 2)
- SGF29 (SAGA complex associated factor 29)
- SH3BP5 (SH3 domain binding protein 5)
- SLC19A4P (solute carrier family 19 member 4, pseudogene)
- SMNDC1 (survival motor neuron domain containing 1)
- SPAG7 (sperm associated antigen 7)
- TFAP2A (transcription factor AP-2 alpha)
- TMCO1 (transmembrane and coiled-coil domains 1)
- XBP1 (X-box binding protein 1)
- ZNF586 (zinc finger protein 586)
